CRCGN015_HEPG2_48H:A05
Homo sapiens, Harmonizome dataset Carcinogenome Chemical Perturbation Carcinogenicity Signatures

DMSO perturbation at 48 h in HEPG2 (Carcinogenome)

Set type: small molecule perturbation
Association: gene-small molecule perturbation associations by differential expression of gene following small molecule perturbation
Measurement: gene expression by L1000 assay

Increased expression (11):
- PPARG (peroxisome proliferator activated receptor gamma)
- SUV39H1 (SUV39H1 histone lysine methyltransferase)
- DENND2D (DENN domain containing 2D)
- RIOX1 (ribosomal oxygenase 1)
- PRPF3 (pre-mRNA processing factor 3)
- PMM2 (phosphomannomutase 2)
- MAP2K5 (mitogen-activated protein kinase kinase 5)
- METRN (meteorin, glial cell differentiation regulator)
- PCCB (propionyl-CoA carboxylase subunit beta)
- LPL (lipoprotein lipase)
- ESRP2 (epithelial splicing regulatory protein 2)

Decreased expression (18):
- PGAM4 (phosphoglycerate mutase family member 4)
- TUBB6 (tubulin beta 6 class V)
- CCDC86 (coiled-coil domain containing 86)
- PROM1 (prominin 1)
- HERPUD1 (homocysteine inducible ER protein with ubiquitin like domain 1)
- BIRC2 (baculoviral IAP repeat containing 2)
- ANXA5 (annexin A5)
- GNL2 (G protein nucleolar 2)
- CYP26B1 (cytochrome P450 family 26 subfamily B member 1)
- CXADR (CXADR cell adhesion molecule)
- SCT (secretin)
- NOC3L (NOC3 like DNA replication regulator)
- HEATR1 (HEAT repeat containing 1)
- CD58 (CD58 molecule)
- CXCL13 (C-X-C motif chemokine ligand 13)
- CA8 (carbonic anhydrase 8 (inactive))
- LEFTY2 (left-right determination factor 2)
- MXRA7 (matrix remodeling associated 7)
